Ifosfamide-143 mg/kg in Saline-Rat-Heart-3d
Rattus norvegicus, Enrichr library DrugMatrix

Set type: genes differentially expressed in rat or human cells and tissues after a compound
Resource: https://ntp.niehs.nih.gov/drugmatrix/

Up-regulated or higher (313):
Abcc1, Abi3bp, Acaa2, Acadm, Acads, Acox1, Acsl1, Acss2, Acy1, Adam10, Adamtsl4, Aifm1, Ak3, Akr1a1, Akt1, Aldh3a2, Ankrd9, Anp32e, Anpep, Anxa1, Anxa5, Aoc3, Ap2m1, Ap3m1, Apbb2,
Apoe, Arf4, Atp2b1, Atp5f1c, Atp5f1d, Atp5mc1, Atp5mc2, Atp5pb, Bckdhb, Bckdk, Bhlhe41, Bola3, Bpnt1, Bzw1, Bzw2, C1qbp, Calm3, Canx, Casq2, Cavin3, Ccdc141, Ccdc80, Ccng1, Cd1d1, Cd36,
Cd63, Cdc42, Cdv3l1, Chmp5, Ciao2b, Cidea, Cisd1, Clk3, Cnn3, Copb2, Coq7, Cox5a, Cox6a2, Cox7b, Cpd, Cpne3, Cpt1b, Cryab, Csde1, Cstb, Ctbp1, Cxcl11, Cycs, Cyp4f6, Dab2ip,
Dars1, Dcn, Ddc, Ddi2, Dgat2, Dlat, Dnaja2, Dnpep, Dstn, Ece1, Echs1, Ehd4, Eif2s1, Eif5b-ps1, Emc10, Ephx1, Ephx2, Fam120a, Fam162a, Fam76a, Fam98a, Fbln5, Fbxw5, Fh, Fkbp1a,
Folr1, Fth1, Furin, Fyttd1, G3bp2, Gadd45a, Gask1b, Gda, Gdi2, Get4, Gfm1, Glul, Gnai3, Gnpat, Gpc1, Gpcpd1, Gpr21, Gstp1, Herpud1, Hmga2, Hmgn3, Hmox1, Hnrnpa1, Hnrnpk, Homer2,
Hprt1, Hspa5, Hspb8, Iars1, Ibsp, Ifngr1, Igfbp5, Il6st, Itgb1, Itpa, Ivd, Ivns1abp, Klc1, Klf9, Lamtor1, Ldb3, Ldha, Ldhal1, Lgals3, LOC100125365, Lrpprc, Ltbp4, Lum, Lyve1, Macrod1,
Man2c1, Map2k1, Mccc1, Me1, Mfn2, Mgmt, Mgp, Mmp14, Mpc1, Mrfap1, Mrpl17, Mrpl28, Mrps7, Mxd4, Mybpc3, Myh9, Ndrg4, Ndufa10l1, Ndufb10, Ndufv2, Nedd4, Nedd8, Nek7, Nexn, Nfe2l2,
Nid1, Nid2, Nlgn2, Nploc4, Npm1, Npy, Nr1d2, Nrbp2, Nsa2, Nt5e, Obscn, P4hb, Paqr6, Pcolce, Pde2a, Pde4dip, Pdia3, Pdk1, Pdp1, Pebp1, Penk, Pfdn5, Pgam1, Phb2, Phlda3,
Pik3ip1, Pitpnb, Pitrm1, Pklr, Plpp3, Pmpca, Polr2f, Polr2g, Postn, Ppfibp1, Ppif, Ppp1cb, Prdx2, Prps1, Psma4, Psma5, Psma6, Psmb3, Psmc1, Psmd2, Psmd6, Psme1, Psme2, Ptgis, Pts,
Puf60, Rab11a, Rack1, Ramp2, Rapgef5, Rasa3, Rbbp7, Rbis, Rbm10, Rbp1, Rere, RGD1564906, Rheb, Rhot1, Rpl10, Rpl10a, Rpl39, Rpl6, Rps11, Rps15, Rps19, Rps6, Rps8, Rpsa, RT1-DMb,
Samm50, Schip1, Scn7a, Sctr, Sdcbp, Sdhd, Sec11a, Selenop, Selenow, Sesn1, Sfrp2, Slc25a3, Slc25a4, Slc40a1, Sltm, Smim7, Snrnp27, Snrpb, Snw1, Snx33, Sod1, Sod2, Sparc, Sptbn1, Srsf11,
St3gal5, Stat3, Stmn1, Strn4, Sub1, Sulf2, Swi5, Tarbp2, Tcp1, Tfam, Thbs4, Timm10, Tmem14c, Tmem222, Tmem50a, Tmem65, Tnfsf12, Tob2, Tor1aip1, Tpt1, Trex1, Trim72, Tsc22d1, Tspan3, Tst,
Ttn, Txnip, Ube2b, Ubqln4, Urod, Uso1, Usp14, Usp2, Vdac2, Wdr13, Wsb2, Zbtb7a, Zeb1

Down-regulated or lower (287):
Abra, Acadl, Acat1, Acp6, Acta1, Acta2, Actn2, Afg3l2, Akt2, Alas1, Alas2, Anapc11, Aopep, Apoo, Araf, Arhgap21, Arhgdib, Arid2, Arl2bp, Asic3, Atf3, Atp5f1a, Atp5mc3, Atp5mf, Baat,
Babam2, Bag3, Banf1, Bcas2, Bmal1, Bpgm, Btbd1, Btg2, C13h1orf115, C18h18orf32, C20h6orf136, C7h8orf82, Cav1, Cavin2, Ccl5, Ccl6, Cd74, Cdc5l, Cdkn1a, Cfl1, Chchd3, Chst10, Ckm, Clu, Coa5,
Col4a5, Col5a3, Col6a3, Cops9, Copz2, Coq10a, Cox10, Crat, Cs, Csrp3, Ctsh, Cyp2e1, Ddit4l, Ddx24, Depp1, Dmac1, Dot1l, Dram2, Dsp, Echdc2, Eef1b2, Efr3a, Egr1, Eif3h, Eln,
Etfb, Fam111a, Fars2, Fhl2, Flna, Fos, G0s2, Gbe1, Ghdc, Gja1, Glod5, Gnb1, Gpx3, Grn, Gspt1, Guk1, Habp4, Hadh, Hadhb, Hand1, Hcfc1r1, Hdac7, Hhatl, HIAT1, Hikeshi,
Hltf, Hrc, Hrg, Hspa8, Hspb6, Hspb7, Htra3, Idh3g, Ier2, Il16, Immt, Inpp5a, Irf9, Isg20l1, Isyna1, Jun, Junb, Kcna2, Kcnt1, Kdelr1, Kgd4, Khdc4, Klf4, Klf6, Kmt2b,
Laptm4b, Lgals1, Lhfpl6, Lmod2, LOC120102456, LOC690109, Lsm14a, Lsp1, Luc7l2, Maf1, Mag, Manbal, Map2k5, Marchf6, Mbd3, Mdh1, Med1, Micos10, Mrpl15, Mrpl16, Mrps18b, Mrps28, Mrps35, Mrps5, Msrb1,
Mtx2, Myadm, Myh11, Myl3, Mylk3, Ndufa3, Ndufa5, Ndufb11, Ndufb5, Ndufb7, Ndufb8, Ndufs2, Ndufs6, Ndufs7, Nfib, Nnt, Nrep, Nudt3, Nudt4, Otud4, Oxa1l, Pabir1, Pacc1, Park7, Pcbp1,
Pcca, Pdlim3, Pecr, Pitpnm1, Pkdcc, Pkig, Pkp2, Plbd1, Plxnb1, Pmvk, Pnrc1, Pole4, Popdc2, Ppp1ca, Ppp1r3c, Prkar1a, Prph, Prr14, Psmb10, Psmb7, Psmc2, Psmd4, Ptgr2, Ptp4a3, Ptpn11,
Pxdn, Rarres2, Rbm22, Rbpms, Rd3l, Rfx7, RGD1561117, RGD1561181, Rgs2, Rhoa, Rnase4, Rnf10, Rnf7, Rnps1, Rpl12, Rpl29, Rpl32, Rpl35a, Rps10, Rps17, Rps3a, Rrad, Rsad2, Rsrc2, RT1-Da,
Rtl8a, Rufy1, S100a9, Sar1b, Sars1, Sdhb, Serbp1, Sert1, Sgcb, Sh3bgr, Slc35f5, Slc38a2, Slc4a1ap, Sln, Slpi, Smad5, Son, Sorbs1, Sparcl1, Spink8, Src, Ssr1, St3gal6, Sypl1, Tacr1,
Tagln, Tagln2, Tars2, Tcea3, Tcf4, Tfrc, Tgm2, Tle5, Tln1, Tmcc2, Tmem134, Tmem256, Tmem38a, Tnks2, Tnni3, Tns1, Tomm22, Tpm1, Tppp3, Trim28, Tsen34, Tuba1b, Tubb4b, Txn1, Ucp2,
Ugp2, Uqcc2, Uqcrh, Vegfa, Wdr83os, Xirp1, Ywhah, Zdhhc4, Zfand6, Zfp219, Zfp36, Zfp36l1
